CRCGN016_MCF10A.TP53.M_24H:J17
Homo sapiens, Harmonizome dataset Carcinogenome Chemical Perturbation Carcinogenicity Signatures

DMSO perturbation at 24 h in MCF10A.TP53.M (Carcinogenome)

Set type: small molecule perturbation
Association: gene-small molecule perturbation associations by differential expression of gene following small molecule perturbation
Measurement: gene expression by L1000 assay

Increased expression (49):
KDM5D, EIF1AY, DDX3Y, GPER1, HBA1, USP9Y, MAST2, GPATCH8, UTY, SRC, IKZF1, EPHB2, TLCD3A, CNRIP1, CETN3, AGR2, MELK, TSPAN6, CPPED1, TPD52L2, HBB, HABP4, NLGN4Y, BTK, PEX2,
RPS4Y1, DHRS2, ABHD18, POLDIP2, NT5C2, NSF, ZEB2, ZFY, PAAF1, DNAJC24, VIPAS39, ELP4, UGT2B17, TRMT61B, LAMA2, TNFRSF13B, ACAA1, RRS1, SMAD3, CPZ, KCNH4, TCTN3, CAPN1, ANKRD28

Decreased expression (29):
LAP3, SMC1A, SGK1, YME1L1, C2CD5, LOC124905557, PUDP, CIAPIN1, KDM5C, DDX3X, ZRSR2, KDM6A, USP9X, UBA1, KDM3A, ALDH7A1, PNPLA4, GMCL1, ATP11B, TRIB3, STAU1, HSPA4, HIRA, PCGF1, SHROOM2,
SLC25A6, SLC6A16, RBM15B, RTN1
